Organism: Homo sapiens
Source: Harmonizome dataset PerturbAtlas Signatures of Differentially Expressed Genes for Gene Perturbations
Set type: gene perturbation
Association: gene-gene perturbation associations by differential expression of gene A following perturbation of gene B
Measurement: gene expression by RNA-seq

Increased expression (29):
HLA-DQA1, C5AR1, GNAO1, HLA-DPA1, MS4A6A, HYDIN, FAIM2, GM2A, MFAP4, EGR3, CD74, HLA-DRA, CYP19A1, CCL18, SERPINH1, MEI1, TNFRSF14, KIAA1671, DHRS9, CRLF2, HLA-DMA, ARL17B, HLA-DRB1, GREB1, HLA-DRB5,
BHLHE40, SLA2, TP53INP2, VWA5A

Decreased expression (11):
MMD, LZTS1, EZH2, CCL2, CKS1B, CDC42EP3, PPP1R26, NUP205, ORAI2, BRAT1, ETV4

Set: Perturb_13027_KO_RELB_SRP268648
KO perturbation targeting RELB in monocytic cells U937 cell line (Study accession: SRP268648) (PerturbAtlas)
